Organism: Homo sapiens
Source: Harmonizome dataset LINCS L1000 CMAP Chemical Perturbation Consensus Signatures
Set type: small molecule perturbation
Association: gene-small molecule associations by differential expression of gene following small molecule perturbation
Measurement: gene expression by L1000 assay

Increased expression (200):
STK32B, SERTAD3, GLRX2, PPIH, CYB5R1, HOMER1, LAGE3, RASL11B, ACKR1, TSPAN13, RIPK1, GNG11, USP46, SLC35F5, CRY1, STX18, HK1, BUD23, BACE2, XBP1, PCOLCE2, CTNS, GLB1, DNASE1L1, EPHX1,
RPP30, GUF1, DKK1, CLEC3B, PPM1H, CHML, ALX1, RHOQ, ANKRD40, PARD6B, FBLN5, CHKA, CHRDL1, UBB, ADRA2A, CRELD2, SNCA, MANF, WIF1, DPT, DPP8, GNPDA1, CCDC186, CISD1, MSX1,
ERO1B, RBM48, UAP1, KAZALD1, GIMAP5, CSF2, HPS4, TMEM33, CHIC2, CCDC59, NOP14, RASAL2, MICB, CEMIP2, PSAT1, RPL3L, E2F6, MYF6, SRD5A3, PRKAA1, HSPA1A, ITM2A, ANK2, CACYBP, SPCS3,
FSTL4, BAG4, ERVMER34-1, HAUS3, AGFG1, MAGEC1, TFG, PGCKA1, PPID, DUSP13B, IL6ST, CA8, HOXA1, MARK1, RNF5, ADIPOR1, CRTAM, GPM6B, TFPI, FCMR, GAD1, ZC3H12A, G0S2, HBQ1, PAQR3,
UTP11, DCP1A, FBXO7, ABCA5, ZIC1, AREL1, RCAN1, ZDHHC7, ARHGEF2, CIDEC, CHMP2A, SSX3, TPD52L2, MYOZ1, ATG101, BRAF, UGT8, CBLB, PNP, LIF, MIR22HG, ZKSCAN5, MCUR1, KERA, SKIL,
SPX, AKIRIN1, ICA1, NCK2, GPC3, SYT1, EGF, PYGO1, PHGDH, CSN1S1, COX17, TPSAB1, REPS2, SPAG11B, AOC2, LPAR1, ARL4A, DERL2, NADK, GOSR2, BDNF, ATP6V0A2, BEX3, ARMCX6, SNAPC5,
SUPT7L, STAMBP, DNAJB1, BCL2A1, LAMA1, SSX1, MEOX1, PIAS2, ATP5MF, TATDN2, ALB, CD36, DECR1, PSEN2, KCTD5, NR4A3, DNAJC10, VEGFD, COL2A1, PI4K2A, CYP51A1, HMG20A, EMC3, DDIT4, GID4,
PAPPA2, ATP6AP1, SLC15A2, GFOD3P, PHF1, DYRK3, PHYH, DCLRE1B, UROD, PPM1B, LARP6, KDELR2, CYP27B1, ACVR1, PRKCQ, PDE2A, TUBB2B, LEPR, CTDSP2, ATP6V1F, TMX2, TBC1D15, HDDC2, ATP2B1, HSD17B7

Decreased expression (215):
GSTZ1, LMNB1, TOP2A, SYPL1, EPHB4, BAHCC1, ZNF146, RRM1, PRODH, TM7SF3, TASOR, CNTRL, MMP24, TRIM22, E2F4, FRY, SUGP2, COL1A2, ARMC7, ZFR, FDXR, CYP21A2, XAF1, TSPAN32, TRPV6,
TCEA1, MED1, MOGAT2, LRRC8D, PRMT2, UBXN4, PARP4, TCF20, PLAAT4, NOTCH1, IL12RB1, ANGPTL4, ACYP1, SMARCE1, XPO1, DTX2, LOXL1, KAT2A, FANCL, SDK2, FANCC, TRIM66, TOMM40, PLXNB3, CBLC,
VWA1, ARHGEF16, PSMB8, SORL1, GGA3, PBX3, RHBDF2, CYP11B1, GFRA4, GSTA4, NOTCH4, DAG1, CC2D1A, CD81, PRRC2A, GPSM2, CACNA1D, PARD3, CYP3A5, COL7A1, KIFC1, SLC17A4, KLK8, PFDN6, SMARCB1,
TAAR5, HMGB1, YEATS2, NF1, NOX1, GH2, ARHGAP44, POLG, GJA3, DOK5, ARMC6, AASDHPPT, GABBR2, APOBEC3G, SLC16A3, GRINA, MEG3, CELSR1, FAM120A, TRIM5, SSTR3, EIF4G2, RGS5, TBC1D29P, UCN,
CDX1, GPC1, CD70, SHFL, AKAP11, CYP1A2, RASL12, IFT88, LAMA4, BMP7, CHD2, CKAP2, SLC7A4, CST2, SIGLEC9, ATP11A, ADAMTSL3, CCT8, SNX27, MICALL2, GSTM1, TSHB, TLN1, DHX9, INPP5D,
PMPCA, C1orf35, PIDD1, KLK10, N4BP2L1, ZC3H13, GJA1, VSTM4, ARHGEF1, CLEC4E, NUP98, CMAHP, CNTFR, ASTN2, ARHGEF38, COL4A1, FKTN, DDX60, SLC17A3, SLC39A2, ZNF85, SULF1, DNAH2, SLC27A6, ZFAND3,
A4GNT, MYDGF, WNT7A, TMEM35A, API5, LPP, ZNF221, MRPL4, ZNF395, DHX32, ZNF205, AMACR, DRC4, EPHB6, COL3A1, MTMR11, HNRNPA0, CACNB3, MED13, TUBB6, TMED10, PRKCI, CTSD, WASHC5, PRKY,
CPSF7, LRRC37A4P, KRT83, KANK1, LIMD2, AVL9, CCL24, SCN10A, MATK, RHOT1, PIK3R2, MMP14, PSD4, LINC00623, CYP2J2, CCDC198, TGM4, MICAL3, SLC6A3, DDB1, KDM5D, GNB3, ABCA3, MDFI, PCDHA3,
CHRM5, DDX3Y, HNRNPR, ABR, IPO7, PSMD3, PLA2G3, PAXBP1, HSF1, PDCD5, STX16, ZNF507, HTATSF1, FES, SLC22A14

Gene set: BRD-K49409947
